# Uncovers Synergistic Lupus Nephritis GSE153021 3

Organism: Mus musculus
Source: Enrichr library RNAseq Automatic GEO Signatures Mouse
Set type: genes differentially expressed between conditions of a GEO RNA-seq study

Up-regulated or higher (250):
2310061I04Rik, 4930431P19Rik, 5830454E08Rik, 9330151L19Rik, A730071L15Rik, AA415398, Abcc10, Abcc2, Abhd17a, Abtb2, Acot1, Acot12, Acsl1, Afap1l1, Akr1c12, Alkbh7, Ap4s1, Apoc2l, Arhgef33, Arl3, Arrdc3, Asb9, Aspg, Atosa, Atp5mc2,
Atp6v1g3, Atraid, B3gat1, BC049762, Bhmt, Bhmt1b, Bmal1, Bmp7, Btnl12, Ca8, Cabcoco1, Cabyr, Castor1, Cbr1b, Ccdc107, Ccdc92b, Cd59a, Ces1e, Chchd6, Chrne, Cimap1b, Cimip2b, Cmbl, Cndp1, Coa8,
Coq8a, Cox6b2, Cox7a2l, Cryz, Cyp26b1, Cyp4a10, Cyp4a14, Cyp4a31, D630036H23Rik, Dcxr, Ddc, Ddn, Defb1, Dgcr6, Dhrs3, Dmac2l, Dnaaf8, Dnph1, Dpm3, Dtd1, Dusp28, Efna1, Emc4, Emc8, Eps8l2,
Eva1a, Faah, Fads3, Fam184a, Fam187b, Fbxo40, Fgfr2, Fmc1, Fmo4, Foxo3, Fpgs, Ftsj1, Galnt18, Gchfr, Gfra1, Ggnbp1, Gm10273, Gm10300, Gm11410, Gm11620, Gm11993, Gm12892, Gm13340, Gm14419, Gm16470,
Gm2026, Gm20589, Gm2830, Gm29216, Gm3222, Gm4076, Gm43841, Gm4491, Gm5069, Gm5617, Gm9797, Gm9958, Gnat1, Grpel2, Gsta1, Gsta2, Gsta3, Gsta5, Gstk1, Gsto1, Gsr, Hepacam2, Hmgb1-ps2, Hpdl, Hsd17b10,
Hsd17b2, Hspb7, Hyal1, Icam4, Igf2bp1, Igfbp1, Igkv1-135, Igkv16-104, Igkv6-20, Igsf11, Il11ra2, Itpr2, Kalrn, Kcnip2, Kifc2, Klf1, Klhdc8a, Letmd1, Lmx1b, Lypd6, Magix, Malrd1, Map10, Map2k6, Marchf10,
Mcat, Mettl1, Mgst3, Mlxipl, Mnmip1, Mrnip, Mroh7, Mrpl20, Mtg1, Mycn, Myzap, Naa10, Nanog, Narf, NAT6, Ndufa7, Notum, Nrxn2, Nt5c3b, Nubpl, Nxph3, Oard1, Oxld1, Pam16l, Pde4c,
Pex16, Pex39, Pfas, Plau, Pnkd, Polr3e, Pop5, Prdx6, Psmd9, Ptprr, Ptpru, Rabggta, Rad54l2, Rad9b, Rasl11a, Rdh14, Rdh18-ps, Rdh7, Reep6, Retreg1, Rffl, Rgs11, Rilp, Robo3, Rogdi,
Rpl17-ps8, Rpl5, Rps19-ps6, Rsph3b, Sema3b, Sp5, Sgsm1, Shank2, Slc13a2, Slc13a3, Slc15a1, Slc16a11, Sat2, Slc38a3, Rft1, Slc67a2, Slc6a4, Smim26, Smpd2, Smyd1, Smyd2, Spag8, Spatc1l, Sptssa, St6galnac3,
STRA13, Tbc1d14, Tgfbr3l, Tha1, Thra, Tmem120a, Tmem213, Tmem256, Tmem278, Tmem38a, Tmem53, Tpmt, Tprkb, Trim46, Trim60, Trim67, Trmu, Trpm6, Trub1, Tssk1, Ugt1a7c, Uqcc5, Utp20, Zmat1, Zpbp

Down-regulated or lower (250):
Ccl9, Klrc2, Nckap1l, Lrrc25, Arrb2, Emilin2, Myo1g, Spn, Rab7b, Clec12a, Parvg, Serpina10, Irak3, Wfdc17, Hmox1, Lyz2, Cd300lb, Slc37a2, Pla2g7, Ccr2, Inpp5d, Cd300a, Serping1, Ms4a7, Dusp2,
H2-Q4, Pik3cg, Ptafr, Gng2, Lrp1, Hdac9, Cd83, AB124611, Itgam, Psmb8, Apbb1ip, Tlr6, Card11, Pik3ap1, Xlr4b, Naip2, Trem3, Arhgef6, Selplg, H2-D1, Tlr1, Slc11a1, Ifnar2, Tm6sf1, Gngt2,
Arhgap25, Igsf6, Gm15931, Ly86, Sh3bp2, Adgre5, Sirpb1c, Tasl2, Tmem140, Steap4, Clec4b1, Trpv2, Cd300ld2, Rassf4, Plek, Arhgap9, Ear2, Il18bp, Hck, H2-DMb2, Cd48, H2-T7, H2-Q6, Otulinl, Hmgn2-ps,
Cd37, Evi2a, Ggta1, Cd300lf, Fcgr3, Naip5, Tlr4, Cd248, Tifab, Sash3, Aim2, Gm5150, Ssh2, Camk1d, Ms4a6d, Cd300c2, Was, Nfam1, H2-Q2, Pik3r5, Ncf1, Siglec1, H2-Aa, Ccr5, Mrc1,
Gm8750, Ccl6, Bin2, Pou2f2, Tnfrsf11a, Rac2, Ccdc88b, Tnfaip8l2, Gpr65, Themis2, C5ar1, Il16, Dock11, Fcgr1, Ptpre, Milr1, Arhgap30, Arhgap45, Akna, Lpar5, H2-DMb1, Clec4n, Pirb, Syk, Lilrb4b,
Cyria, Cybb, Zap70, Ncf2, Relt, Lair1, Gpr35, Cd244a, Clec2d, Treml4, H2-K2, Csf3r, Lilrb4a, Ciita, Laptm5, Cd53, Tlr7, Arhgap19, Cyth4, Fgf7, Hcls1, Havcr2, Cd68, Tgfbi, Fcer1g,
Tyrobp, Acod1, Lyn, Myo1f, H2-Q1, Klrb1b, Ms4a6c, Ctsc, C3ar1, Rnase6, Ctss, Pstpip1, Tlr8, C1rb, Clec4e, Gzmk, Adcy7, Stk10, Pira2-ps2, Ms4a6b, C1qc, B230217C12Rik, F10, Psme2b, Tnfaip8l3,
Vsir, Pltp, Tnfrsf1b, Kcnk13, Atp1a3, Csf2ra, Pira2, H2-Ab1, Cd180, Clec4d, Mpeg1, Pik3cd, Naip6, Csf2rb, Rnf144b, Ppfia4, St8sia4, Fermt3, Ikzf1, Fes, Stk17b, Bcl2a1d, Apobr, Nrros, Itga4,
Vav1, C1qa, Nxpe5, Ptpn7, Pld4, Sla, C1ra, P2ry13, Ncf4, Rnf19b, Mcemp1, Sertad4, RP24-176A1.3, Alox5ap, Dock2, Clec4a2, Tlr13, Unc93b1, Galnt6, Cd300ld, Il1b, Btk, Sdc3, Clec4a3, Spi1,
Rgs1, Itgb2, Irag2, Itgal, Cd22, Lyl1, H2-Q7, C1qb, Coro1a, Plekho2, Slamf7, Sirpb1b, Il10ra, Gapt, Evi2b, Fyb1, Ptprc, Tap1, Cd200r4, Pilra, Fxyd5, Clec4a1, Dtx3l, Rassf2, Apobec1

Study: GSE153021
